venetoclax_SW 1088
Homo sapiens, Harmonizome dataset Tahoe Therapeutics Tahoe 100M Perturbation Atlas

venetoclax perturbation in SW 1088 cell line (Tahoe Therapeutics)

Set type: drug perturbation
Association: gene-drug perturbation associations by differential expression of gene following drug perturbation
Measurement: gene expression by RNA-seq

Increased expression (100):
HSPA5, ERRFI1, ZSWIM6, HSP90B1, CXCL8, KYNU, GBE1, EXT1, CANX, FNIP1, MACF1, PRELID2, GOLGB1, NRXN3, SOD2, INTS6, SPTBN1, DPYD, ABL2, LRRFIP1, HSP90AA1, LDHA, ATXN1, RABGEF1, FBXL7,
CD44, ZBTB20, ARB2A, PLOD2, TOP2A, CENPF, ANO6, PTGES2, HSP90AB1, ARL6IP1, ATP13A3, SEMA5A, HNRNPA2B1, ARHGAP24, TMF1, RBMS3, MBD5, CDH11, HMGB2, AHR, SERINC1, STC1, HNRNPC, GNAI3, NPM1,
GFPT2, ANKRD36, ROBO1, LHFPL2, BZW1, PUM2, DYNC1H1, RND3, CDC73, MYSM1, CDH13, MEF2A, BNIP3, HDLBP, TRA2A, TRIO, ANLN, SERPINE2, VPS13B, IL6ST, SLC35F5, PGM3, LTN1, AOPEP, SLC41A2,
SDK1, SFPQ, APOLD1, PCM1, IFRD1, PUM1, SEL1L, ZC3HAV1, FAM13A, KIF16B, PALLD, SIPA1L1, DNAJC3, NEDD4L, GBP2, BNIP3L, PJA2, HMMR, CALM2, PDXDC1, TP53BP1, SGO2, DNAJA1, HUWE1, EIF4H

Decreased expression (100):
TMSB10, MT2A, GAPDH, HLA-B, TGFBI, SPARC, VIM, B2M, PTMA, FTL, SERPINE1, IGFBP3, COL1A1, TPT1, P4HB, TMEM158, NDRG1, MT1X, RPS6, COL1A2, VEGFA, COL6A1, S100A6, PKM, POTEF,
RPLP1, RPL35A, COL6A3, MARCKS, ACTG1, HLA-C, EGR1, LGALS1, RTN4, S100A9, FN1, RPL11, PABPC1, RPL36, RPL28, RPL19, H3-3B, PHLDA1, RPS19, ANKRD11, FTH1, GARS1, PLOD1, RBPJ, TAGLN2,
LOX, ZFP36L1, ADM, TPM1, AGAP1, UBC, ERO1A, F3, RPL34, AKAP12, PTPN12, WSB1, PPIB, FOSL1, RPS8, RPL12, S100A10, RPL23, TPM4, PDPK1, KLF7, COL7A1, RBM39, ERC2, GPC6,
RPS23, RPL31, STC2, SEPTIN9, ZMYND8, PNRC1, EIF1, PSD3, PRRC2C, TPI1, CA9, SCD, NRP1, RPS27, IGFBP7, GPCPD1, SEC61G, RPL37A, RPS25, RPL8, SLC2A3, SH3BGRL3, COL6A2, ERGIC1, ERBIN
